Organism: Homo sapiens
Source: Enrichr library LINCS L1000 Chem Pert
Set type: genes differentially expressed after treatment with a drug or compound
Resource: https://clue.io/

Up-regulated or higher (80):
- AHNAK2 (AHNAK nucleoprotein 2)
- ALDH3A2 (aldehyde dehydrogenase 3 family member A2)
- ASAH1 (N-acylsphingosine amidohydrolase 1)
- ASS1 (argininosuccinate synthase 1)
- BST2 (bone marrow stromal cell antigen 2)
- BTG1 (BTG anti-proliferation factor 1)
- C1R (complement C1r)
- C1RL (complement C1r subcomponent like)
- CA12 (carbonic anhydrase 12)
- CDIPT (CDP-diacylglycerol--inositol 3-phosphatidyltransferase)
- CHI3L1 (chitinase 3 like 1)
- CTSA (cathepsin A)
- DDX17 (DEAD-box helicase 17)
- DEPTOR (DEP domain containing MTOR interacting protein)
- DHCR24 (24-dehydrocholesterol reductase)
- EPHX1 (epoxide hydrolase 1)
- FADS1 (fatty acid desaturase 1)
- FADS2 (fatty acid desaturase 2)
- GABARAPL1 (GABA type A receptor associated protein like 1)
- GDE1 (glycerophosphodiester phosphodiesterase 1)
- GDF15 (growth differentiation factor 15)
- GM2A (ganglioside GM2 activator)
- GPNMB (glycoprotein nmb)
- HMG20B (high mobility group 20B)
- HMGCR (3-hydroxy-3-methylglutaryl-CoA reductase)
- HMOX1 (heme oxygenase 1)
- ICAM1 (intercellular adhesion molecule 1)
- IDH1 (isocitrate dehydrogenase (NADP(+)) 1)
- IFI6 (interferon alpha inducible protein 6)
- IFITM1 (interferon induced transmembrane protein 1)
- INSIG1 (insulin induced gene 1)
- LDLR (low density lipoprotein receptor)
- LGALS8 (galectin 8)
- LPIN1 (lipin 1)
- LSS (lanosterol synthase)
- MAGED2 (MAGE family member D2)
- MSMO1 (methylsterol monooxygenase 1)
- MTSS1 (MTSS I-BAR domain containing 1)
- MVP (major vault protein)
- MXI1 (MAX interactor 1, dimerization protein)
- NEU1 (neuraminidase 1)
- NQO1 (NAD(P)H quinone dehydrogenase 1)
- NR4A2 (nuclear receptor subfamily 4 group A member 2)
- NRCAM (neuronal cell adhesion molecule)
- NUPR1 (nuclear protein 1, transcriptional regulator)
- ORAI3 (ORAI calcium release-activated calcium modulator 3)
- PAM (peptidylglycine alpha-amidating monooxygenase)
- PHYH (phytanoyl-CoA 2-hydroxylase)
- PIR (pirin)
- PLAGL1 (PLAG1 like zinc finger 1)
- PLCB4 (phospholipase C beta 4)
- PRAME (PRAME nuclear receptor transcriptional regulator)
- PRUNE2 (prune homolog 2 with BCH domain)
- PSAP (prosaposin)
- PTP4A3 (protein tyrosine phosphatase 4A3)
- QPCT (glutaminyl-peptide cyclotransferase)
- QPRT (quinolinate phosphoribosyltransferase)
- RETREG1 (reticulophagy regulator 1)
- RHOV (ras homolog family member V)
- SCARB1 (scavenger receptor class B member 1)
- SCD (stearoyl-CoA desaturase)
- SCPEP1 (serine carboxypeptidase 1)
- SESN1 (sestrin 1)
- SLC1A4 (solute carrier family 1 member 4)
- SLC2A6 (solute carrier family 2 member 6)
- SLC67A1 (solute carrier family 67 member 1)
- SPG11 (SPG11 vesicle trafficking associated, spatacsin)
- SPON2 (spondin 2)
- SPP1 (secreted phosphoprotein 1)
- SQLE (squalene epoxidase)
- SQOR (sulfide quinone oxidoreductase)
- TGFBR3 (transforming growth factor beta receptor 3)
- TIPARP (TCDD inducible poly(ADP-ribose) polymerase)
- TM7SF2 (transmembrane 7 superfamily member 2)
- TNNC1 (troponin C1, slow skeletal and cardiac type)
- TPP1 (tripeptidyl peptidase 1)
- VAT1 (vesicle amine transport 1)
- VEGFA (vascular endothelial growth factor A)
- WDR45 (WD repeat domain 45)
- WIPI1 (WD repeat domain, phosphoinositide interacting 1)

Down-regulated or lower (148):
ACOT7, ANP32E, ANPEP, ANXA1, APOBEC3B, ARHGAP29, ARHGDIB, ASF1B, ASPM, ATAD2, AURKA, AURKB, BAG3, BIRC5, BRCA1, BUB1, BUB3, CAB39, CBFB, CCNA2, CCNE2, CD24, CDC25A, CDC42, CDC6,
CDC7, CDK1, CDKN3, CENPA, CENPU, CEP15, CEP55, CHEK1, CKS1B, CKS2, COL3A1, COL6A3, CSTA, CXCL1, DKK1, DLGAP5, DNAJC9, DSCC1, DTL, ECT2, EFHD2, EXOSC9, EZH2, F2RL1, FABP5,
FANCI, FBXO5, FEN1, FGF13, FOSL1, FOXM1, GINS1, GINS2, GMNN, GTSE1, H2AX, H4C3, HBB, HELLS, HJURP, HMGA1, HMGB1, HMGB2, HNRNPD, ID1, IGFBP7, KIF11, KIF14, KIF15, KIF18B,
KIF20A, KIF4A, LIG1, LMNB1, LTF, MAD2L1, MCM10, MCM2, MCM4, MCM5, MCM7, MCUR1, MKI67, MSH2, MT1E, MT1F, MT1X, MYBL2, MYLK, NCAPG, NCAPG2, NCAPH, NDC80, NEK2, NRGN,
PAICS, PBK, PCLAF, POLE2, PRC1, PRIM1, PRKAR2B, PSMC3IP, RAD51, RAD51AP1, RFC2, RFC4, RFC5, RGS4, RNASEH2A, RRM2, S100A2, SFN, SHCBP1, SLC20A1, SMC4, SNRPG, SOX9, SPAG5, SPARCL1,
SPC25, SRSF3, SRSF7, STMN1, TACSTD2, TCP1, TFDP1, TK1, TMPO, TMSB15A, TOP2A, TPRKB, TPX2, TRIP13, TSPAN8, TTK, TYMS, UBE2C, UGT2B28, USP1, VRK1, YKT6, ZWINT

Gene list: LJP005 A375 24H-WH-4-025-3.33
